Set: Ivermectin_MIA PaCa-2
Species: Homo sapiens
Database: Harmonizome dataset Tahoe Therapeutics Tahoe 100M Perturbation Atlas
Description: Ivermectin perturbation in MIA PaCa-2 cell line (Tahoe Therapeutics)
Set type: drug perturbation
Association: gene-drug perturbation associations by differential expression of gene following drug perturbation
Measurement: gene expression by RNA-seq

Increased expression (100):
DLG1, VIM, EEF2, RASSF8, POTEF, SEMA3A, FTH1, TSC22D1, NFAT5, SCD, ZDHHC14, EPHA4, IMMP2L, TNS3, CD44, LDHA, EFNA5, EHBP1, IL1RAPL1, RPS4X, APP, RNF213, LOC112694756, TMSB10, RIGI,
ENO2, CADM2, EGR1, HDAC9, ITPR3, LPP, PTPRF, RAD51B, MYC, PLK2, SRGAP1, CFAP299, CSMD3, ZC3HAV1, RUNX1, ITGB4, GPRC5A, TP63, MYOF, PHLDA1, GNPDA1, TIMP2, PLEKHA4, TOMM20, MBNL2,
JUN, DYNC1H1, EGFR, AHNAK2, DNER, SLC38A2, RAB7A, TTC3, PKM, EXOC4, TMEM123, SP100, PIAS2, PODXL, PATJ, NPAS2, FNBP4, UBR4, HMGA1, UBAP2L, ENO1, WDR27, LMAN1, EPB41, ZKSCAN1,
AMBRA1, AGAP1, LRRC49, TANC2, DIP2C, MTCL1, DENND1A, IFIT2, EIF4H, RAP2B, ZFP36L1, PLIN2, CALR, PTK2, SERPINA3, SSR1, RPS3, HERC4, ZNF638, CNOT1, PRG2, HSPG2, PMP22, LYST, PPP1R15A

Decreased expression (100):
GAPDH MT2A TM4SF1 TXNRD1 KMT2E MT1X RPS2 SPAG9 MT1E HNRNPA2B1 HSPA5 ERRFI1 EMP1 USP34 ITGB1 KTN1 ASAP1 PTPN12 UBC RPS8 EREG RPS6 ACTR2 TMEM41B MARK3
CDCP1 CAPRIN2 GCLM ZEB1 PSD3 TPT1 KPNA4 CENPF SLC20A1 RTN4 IGF2BP3 RPL38 SRGN YBX3 HSP90AA1 ADAM17 NAMPT PHLDB2 BNIP3L S100A6 EZR NUCKS1 CLTC MAP1LC3B CALM2
AP2B1 BIRC2 SMC4 ZFAND3 XPO1 S100A10 BCAR3 RPL12 GOLT1B JMJD1C USP12 TFPI CKAP5 TRA2B RAPGEF6 RRM2 GPAT3 SEPTIN7 NCKAP1 EEF1A1 TBL1XR1 SNX14 PRDX1 NIPBL RECQL
NUP58 CSNK1A1 SRPK2 POM121 RPL32 MKI67 DARS1 FERMT1 TAX1BP1 RBM39 SDC4 RPLP2 TRIP12 IL6ST RPS23 CEP170 TOP2A PRRC2C RPLP0 HSPA9 YWHAZ RPL7 CNBP RPS12 CFLAR
